Organism: Homo sapiens
Source: Harmonizome dataset Carcinogenome Chemical Perturbation Carcinogenicity Signatures
Set type: small molecule perturbation
Association: gene-small molecule perturbation associations by differential expression of gene following small molecule perturbation
Measurement: gene expression by L1000 assay

Increased expression (27):
- STIMATE (STIM activating enhancer)
- CHN1 (chimerin 1)
- UBE2L6 (ubiquitin conjugating enzyme E2 L6)
- CHMP6 (charged multivesicular body protein 6)
- BZW2 (basic leucine zipper and W2 domains 2)
- COL11A1 (collagen type XI alpha 1 chain)
- FASTKD5 (FASTK mitochondrial RNA regulator 5)
- PSMD10 (proteasome 26S subunit, non-ATPase 10)
- SRC (SRC proto-oncogene, non-receptor tyrosine kinase)
- RALB (RAS like proto-oncogene B)
- EZH2 (enhancer of zeste 2 polycomb repressive complex 2 subunit)
- CHEK2 (checkpoint kinase 2)
- RAB31 (RAB31, member RAS oncogene family)
- IKZF1 (IKAROS family zinc finger 1)
- HMGA2 (high mobility group AT-hook 2)
- MAGEA6 (MAGE family member A6)
- SDHB (succinate dehydrogenase complex iron sulfur subunit B)
- GPATCH8 (G-patch domain containing 8)
- ALDH9A1 (aldehyde dehydrogenase 9 family member A1)
- HSPA1A (heat shock protein family A (Hsp70) member 1A)
- ADCY7 (adenylate cyclase 7)
- MAGEA2B (MAGE family member A2B)
- DIPK1A (divergent protein kinase domain 1A)
- FPGS (folylpolyglutamate synthase)
- SEMA4D (semaphorin 4D)
- KHDC4 (KH domain containing 4, pre-mRNA splicing factor)
- IKBKE (inhibitor of nuclear factor kappa B kinase subunit epsilon)

Decreased expression (38):
CCNB2, GDF15, DNAJA3, PCNA, UGDH, LDHD, SLC25A13, VAT1, CNDP2, SLC35F2, SUPV3L1, GNAS, OXA1L, WASHC4, TBC1D31, DNAJC15, LARP6, STAMBP, SPAG4, CPA4, ADIRF, ATXN2, SYNPO, FICD, CRIP2,
RAI14, CYP2E1, CBFA2T3, EPN2, PCOLCE2, PCK2, GALNT15, KREMEN2, CTSD, CKMT1A, LARP7, NPDC1, CD79B

Set: CRCGN011_HEPG2_24H:M01
resorcinol 39.0 um perturbation at 24 h in HEPG2 (Carcinogenome)
